Set: CCDC112
Organism: Homo sapiens
Source: Harmonizome dataset CM4AI KOLF21J CRISPRi Gene Perturbation Atlas
Set type: gene perturbation
Association: gene-gene perturbation associations by differential expression of gene A following perturbation of gene B
Measurement: gene expression by RNA-seq
coiled-coil domain containing 112.  (NCBI Entrez Gene Database, 153733)

Increased expression (237):
LAX1 DSG3 RSPO3 SLC30A2 GRIA2 ASPA MYOM3 GIMAP4 TCAF2 C11orf87 FAM221B GJB5 IL5RA HES7 DNAJC5G CARD16 GPR55 ADGRE5 ANKRD22 PRELP AKR1C2 RAX PKP1 IER3 RAPSN
F7 HLA-DPA1 RSPH1 HMX3 LVRN ABCA4 ADCYAP1 KRTAP5-7 MEIG1 ISLR2 ANKRD30B JCHAIN CAPS VSX1 MS4A15 GLRA3 SPNS2 KCNE1 CPB2 RLN1 SOWAHB PNOC KRT72 B3GNT8 P3H2
CSP2 ERVW-1 ZAR1 MCHR1 GPR35 ALX1 DUSP9 ELOVL3 TMPRSS3 PGA5 LOC114841035 VSIR CFAP65 TMEM275 H2BC12L IQCN TMEM225B NFILZ CATSPERZ CFAP97D1 MPIG6B H2AL3 MYOCOS FAM237B PGLYRP2
CCR4 TBX20 SCARA5 NDRG1 SRPX2 GPR75 SIX2 TMPRSS11A ENPP7 SELPLG NAPSA CD300E PRKAG3 OAS1 CCR3 GJD2 CCDC121 SCN7A RNF113B PDE1B MYH13 BHLHA9 GOLGA6L4 VSX2 HTR6
FOSB FNDC9 CTF1 APLNR LCNL1 ATP10B CST9 EFCAB3 AQP6 EBF4 QRFP CMTM5 TBPL2 STAB1 NGB COQ5 APOH FOXE3 MYLK2 CXCR6 GPR61 SYNGR4 HLA-DQA1 HLA-DQA2 LMOD2
TBX1 RNF225 EGR2 SST ILDR1 CRYBA1 ENTPD8 B4GALNT2 RNASE10 GOLGA6C CPA2 NPBWR1 CLEC4C EMP1 RSPH10B ILDR2 NKPD1 CASQ1 SMPD1 TEX29 ADAM20 ASAH2 RTN4RL1 SLC17A7 CIB3
PSMA8 TMPRSS13 CD8B ZNF831 ZPLD1 PDK4 SHBG LRRC74B KCNJ15 ADCY4 LPAR5 SHOX NUTM2D SCN3A SLITRK6 KCNA7 NTSR2 ERVV-2 LIN28B FKBP6 PFKFB1 BAIAP3 NBPF20 ADIRF TNS1-AS1
CTSO TLE6 COL5A1 POU6F1 ZNF302 PEX5 DOCK8 USP20 C18orf54 TMEM250 DAGLB INTS5 TMEM248 NRP1 NBPF14 MIB1 IL23A ADH5 ZNF569 ADAP2 TCTN2 BLVRB IL1A CACTIN STKLD1
TSSK6 CEBPD VPREB3 ZNF774 CGN MYO1B VWC2 HLA-B MRPS18A MRPS26 C3orf62 TIMM21 RIMKLA KLF16 SRFBP1 MORC4 TRAF3 ANAPC13 ATPAF2 KLHL14 UTRN RAB2B ZNF384 C22orf39 ABHD8
ZNF786 ARMC6 YY1 MBLAC2 TERF2IP EXOSC4 TMBIM6 WIPF3 FBXW8 BZW2 TMCC3 SLC39A8

Decreased expression (88):
- MROH8 (maestro heat like repeat family member 8)
- ABCG4 (ATP binding cassette subfamily G member 4)
- INTS6L (integrator complex subunit 6 like)
- C11orf96 (chromosome 11 open reading frame 96)
- CCR10 (C-C motif chemokine receptor 10)
- GRM4 (glutamate metabotropic receptor 4)
- BDH1 (3-hydroxybutyrate dehydrogenase 1)
- PCDHA7 (protocadherin alpha 7)
- SLC4A9 (solute carrier family 4 member 9)
- HCN2 (hyperpolarization activated cyclic nucleotide gated potassium and sodium channel 2)
- CHRND (cholinergic receptor nicotinic delta subunit)
- RUFY4 (RUN and FYVE domain containing 4)
- P2RY2 (purinergic receptor P2Y2)
- TBX22 (T-box transcription factor 22)
- SCN3B (sodium voltage-gated channel beta subunit 3)
- BHLHA15 (basic helix-loop-helix family member a15)
- SSC5D (scavenger receptor cysteine rich family member with 5 domains)
- LOC124904542 (uncharacterized LOC124904542)
- TMOD4 (tropomodulin 4)
- UCP3 (uncoupling protein 3)
- GAD1 (glutamate decarboxylase 1)
- PCDHGC3 (protocadherin gamma subfamily C, 3)
- SPAG8 (sperm associated antigen 8)
- HIGD1C (HIG1 hypoxia inducible domain family member 1C)
- MTMR11 (myotubularin related protein 11)
- KIF12 (kinesin family member 12)
- ARHGDIB (Rho GDP dissociation inhibitor beta)
- SOS2 (SOS Ras/Rho guanine nucleotide exchange factor 2)
- JUN (Jun proto-oncogene, AP-1 transcription factor subunit)
- REC114 (REC114 meiotic recombination protein)
- ALKBH6 (alkB homolog 6, nucleotide demethylase)
- TAPBP (TAP binding protein)
- C6orf136 (chromosome 6 open reading frame 136)
- CADM4 (cell adhesion molecule 4)
- SNAP29 (synaptosome associated protein 29)
- SMCHD1 (structural maintenance of chromosomes flexible hinge domain containing 1)
- NCALD (neurocalcin delta)
- BOC (BOC cell adhesion associated, oncogene regulated)
- KCNQ5 (potassium voltage-gated channel subfamily Q member 5)
- CTDNEP1 (CTD nuclear envelope phosphatase 1)
- APEH (acylaminoacyl-peptide hydrolase)
- FLRT1 (fibronectin leucine rich transmembrane protein 1)
- SHC1 (SHC adaptor protein 1)
- FLNC (filamin C)
- SUFU (SUFU negative regulator of hedgehog signaling)
- DDX50 (DExD-box helicase 50)
- SEMA4D (semaphorin 4D)
- RALB (RAS like proto-oncogene B)
- IFT70B (intraflagellar transport 70B)
- CRADD (CARD and death domain containing adaptor protein)
- ACOT2 (acyl-CoA thioesterase 2)
- SCT (secretin)
- PIWIL2 (piwi like RNA-mediated gene silencing 2)
- RAPGEF6 (Rap guanine nucleotide exchange factor 6)
- UQCR10 (ubiquinol-cytochrome c reductase, complex III subunit X)
- MIA2 (MIA SH3 domain ER export factor 2)
- AP4S1 (adaptor related protein complex 4 subunit sigma 1)
- YPEL1 (yippee like 1)
- ZBTB46 (zinc finger and BTB domain containing 46)
- POPDC1 (popeye domain cAMP effector 1)
- H2AC12 (H2A clustered histone 12)
- SCN4B (sodium voltage-gated channel beta subunit 4)
- RIC3 (RIC3 acetylcholine receptor chaperone)
- PDAP1 (PDGFA associated protein 1)
- ANKRD36C (ankyrin repeat domain 36C)
- ZNF791 (zinc finger protein 791)
- CCDC112 (coiled-coil domain containing 112)
- RBPJL (recombination signal binding protein for immunoglobulin kappa J region like)
- FSTL3 (follistatin like 3)
- SLC18A2 (solute carrier family 18 member A2)
- H1-3 (H1.3 linker histone, cluster member)
- CASZ1 (castor zinc finger 1)
- HECTD3 (HECT domain E3 ubiquitin protein ligase 3)
- KRABD4 (KRAB domain containing 4)
- GPHA2 (glycoprotein hormone subunit alpha 2)
- DNAH1 (dynein axonemal heavy chain 1)
- CALY (calcyon neuron specific vesicular protein)
- CDK2 (cyclin dependent kinase 2)
- DACT1 (dishevelled binding antagonist of beta catenin 1)
- SLCO3A1 (solute carrier organic anion transporter family member 3A1)
- HLA-A (major histocompatibility complex, class I, A)
- PIGO (phosphatidylinositol glycan anchor biosynthesis class O)
- MAP3K14 (mitogen-activated protein kinase kinase kinase 14)
- KCNK6 (potassium two pore domain channel subfamily K member 6)
- LRRFIP2 (LRR binding FLII interacting protein 2)
- PHLPP1 (PH domain and leucine rich repeat protein phosphatase 1)
- OTUD5 (OTU deubiquitinase 5)
- ZNF227 (zinc finger protein 227)
